Set: CRCGN017_MCF10A.WT.HP_24H:K09
Species: Homo sapiens
Database: Harmonizome dataset Carcinogenome Chemical Perturbation Carcinogenicity Signatures
Description: trichostatin-a 1.11 um perturbation at 24 h in MCF10A.WT.HP (Carcinogenome)
Set type: small molecule perturbation
Association: gene-small molecule perturbation associations by differential expression of gene following small molecule perturbation
Measurement: gene expression by L1000 assay

Increased expression (1000):
PRAF2, RAP1GAP, PLA2G15, WFS1, ST3GAL5, HMOX1, ALDOC, DNM1, FGFR4, PTPN1, TCFL5, NOSIP, FOXO4, GAA, CEMIP2, INSIG1, GET1, WDR19, MCOLN1, PHKG2, SKIC2, NPC1, GNAI2, SPAG4, ID2,
KCTD5, WASF3, FAM117A, CDKN1C, VPS8, DYRK3, IDUA, CDK5, TUBB2B, CCDC92, HECTD3, GABARAPL2, CASP9, SPSB3, HDAC5, SYNGR3, NFS1, NUCB2, CYB5R3, DNAJB1, RMC1, ATG2A, PIK3R3, CTSA, TMEM50A,
FYN, IGFBP3, LDHC, OCEL1, CLEC16A, TEX2, ABCF3, TTLL1, UBE4A, FOS, IFT81, SETD3, SSBP2, GMCL1, CDPF1, CMTR1, STAT1, TIMP2, ACLY, TCTN1, RRAGA, OSBPL9, IGF2R, MAOB, RAB4B,
ASAP3, PRSS23, STX1A, STAT3, STUB1, TUBB4A, TBC1D10C, ABCA7, LRPAP1, HADHB, ANO10, ASMTL, GOLGA7, KLHL21, RBKS, WHRN, ROGDI, TRIM37, NQO2, CCNA1, LCMT1, CTSF, ABCG1, RSU1, GCC1,
VPS11, ADGRL1, NME5, DHX40, ENAH, PGPEP1, NME7, CALCOCO2, PTGS2, TESK2, FIG4, YPEL5, VAT1, TUBG2, STIMATE, HLTF, RING1, CARMIL1, CEP131, USP20, GNG7, NDRG4, MEGF8, GOLGB1, MSH5,
YIPF1, SLC25A44, MOSPD3, TRIM62, CLBA1, CALCOCO1, BNIP3L, TP53BP1, ATG4B, AAMDC, MLF1, POLD4, MAP1LC3B, TKTL1, TLR4, MAN2B1, PEPD, SNIP1, MAN2B2, LMF1, BBS1, CCS, C1QTNF3, RRAS, FXYD7,
CANT1, EPB41L2, IFI6, SIN3B, KIF5C, MFAP2, WIF1, AKR7A2, EFHC1, CATSPER2, WIPI1, LZTR1, RBBP5, KCTD13, CYB5R1, PDE6D, CDIPT, PBXIP1, CDK5RAP3, IZUMO4, HABP4, SRP14, PZP, UBE2L6, SNAP29,
TM7SF2, RAB3A, KLHDC4, SPG11, HMG20B, LGMN, ATP1B2, RTF2, KLHL26, CDR2L, PIGT, CIRBP, SMYD3, LIN7B, MALT1, PAIP2B, AGBL5, EDIL3, RAB26, CSRNP2, NFIL3, UBTD1, CIB2, DHX16, TSNAXIP1,
RNF114, ZCCHC24, MYL9, CCDC28A, FBLN5, GCC2, SLC8B1, BBS4, GALNS, TECPR2, RTN2, FCHO1, BBLN, WDTC1, RRAGD, ACAD8, DNAL4, DDX24, ACAA1, DZANK1, DHRS2, ACAD10, SLC2A6, JUND, CRELD1,
HERC1, PIK3R4, ASTN2, SPATA2, MFAP1, CLTCL1, KIAA0513, LTA4H, ARHGEF18, BICRA, MAST3, XYLT1, FGF9, NISCH, DNALI1, ZDHHC14, CFAP69, ANAPC2, KDM5B, SQSTM1, IFT88, ALAS1, MTCL1, H2BC21, GCDH,
ARFGAP3, TMUB2, NDRG1, GNAZ, ABHD6, SEPHS2, CHST12, APPL2, HEBP1, WIPI2, NXPH4, DAB2, EIF4A2, SMARCD3, DFFA, MIDEAS, COG5, SERPINA5, FAM50B, SNED1, FAT1, PIP5K1C, PGAP6, MARK4, SMARCA1,
CALU, WDR47, YJU2B, SLC22A17, SPATA6, GLRX, KHDC4, SAP130, FBXO2, DNAAF11, ALDH6A1, TRIM23, GALT, ETNK2, SDC3, DCTN1, KDM5A, SNAI1, DNAH3, RASA4, MMP24OS, NSF, BBOF1, PEG10, MMAB,
TPST1, RNF103, ODF2, LIN37, TTBK2, ABHD8, AGO1, DENND5B, WRAP73, MYLK, HOMER2, TBC1D19, SALL2, RECK, MAP3K3, IFT20, DYNC2I1, SMPD1, WHR1, P3H1, SIK2, FOSB, HMGCL, SEMA6D, NDRG3,
PCBP3, VIPAS39, SLC25A4, RAB6B, GPR137B, CBY1, NEDD9, RABL3, VAMP3, PFKFB3, PI4KA, BMPR2, CITED2, AGAP1, TBPL1, ASB6, OTUD3, SIPA1L1, BBS9, JARID2, ANKS1A, SGCE, IFT27, PMS2, SLC38A12,
TRAPPC6A, SIPA1, AP3M2, ALAD, COL21A1, PLD3, PACS2, PTTG1IP, GAGE8, SLC6A16, RAPGEF6, KIF3B, SPATA2L, RNF40, MYLIP, MFSD1, TMEM59, FDXR, POLG2, DZIP3, NIT1, NECAP2, HINFP, DNAJB2, EIF4G3,
WDR26, KLHDC10, VKORC1, COG4, ATG101, RUNX3, CHMP5, CWC25, KYAT1, STX7, ACO1, GLT8D2, CSPP1, RRAGC, DCAF13, PNMA8A, SNAP23, GRN, SGSM3, P4HA1, APBB3, CBX4, HSPA1B, TFRC, GOLGA8A,
C2CD2L, KIF1A, TK2, TBC1D17, ELMO2, ACSBG1, GALNT10, TSC2, SULT1C4, MAN1A1, ZNF260, LRRC36, EHD3, SLC25A1, SERINC1, MARCHF3, MARCHF2, DMAP1, SLC25A20, TMEM127, CDK11A, TSPY2, DCUN1D2, TMEM231, FAM8A1,
MICALL2, INTS11, BAHD1, EGFL7, ATP1B1, MAGEB2, ISG15, HPS5, PPP2R5B, PDK2, TSGA10, SAMM50, PIERCE1, LZTFL1, PSENEN, PRKAR2B, RPS6KC1, PRAME, MPC1, SEC14L5, SDF2, COPB2, MAPK3, ZNF862, LSR,
ABCD3, FYB1, PIEZO2, ZW10, DXO, AGER, HECTD4, TPST2, SEMA3B, AREL1, RER1, WASHC5, STX5, TRIM45, ZNF660-ZNF197, FAM168A, LOC124900388, ZMIZ1, SCPEP1, SLC26A6, SH3BP5, CFAP44, HCFC1R1, PREPL, KPTN,
GFOD1, DUSP10, GLRB, COX7A2L, DHCR24, KHDRBS2, KIAA0319L, SPA17, EXOC2, NRDC, LYRM9, NPHP4, SPCS1, GNA11, PHC1, INSR, TMEM53, GSTM3, RNF31, KIF17, NGLY1, TMPRSS15, KCTD17, IL11RA, APOA4,
SPINK2, PRM2, PMM1, CTR9, PLA2G6, SPANXB1, SZT2, ARL17B, SRP54, TAF1C, TSC1, AKAP3, GNS, PCDH17, GAL3ST4, CLCN6, RTN3, SSPN, NCALD, FARP2, ZNF331, HSD17B8, SRGAP2, PPT1, AGTPBP1,
ADRA2C, CLTC, TMEM134, ZCWPW1, TPCN1, TSPAN15, DALRD3, ZBTB48, PPFIA4, USH1C, RGL2, SEC22B, TTLL3, RABAC1, PIGV, MXD4, ESYT1, ITM2C, CRYZL1, FAM50A, MOAP1, CHGB, ASRGL1, RUBCN, YBX2,
PCDH9, INHA, UBN1, DMPK, COPG1, NPC1L1, H2AC6, PCYOX1L, PPFIA3, ZNF277, TUFT1, COG2, MKS1, CBX7, NOCT, TBXAS1, RNF5, MSRB1, MUTYH, PPP1R2, NR4A3, SERPINI1, NXF2B, ZER1, GMPR,
IFT38, ATP6V1D, AHCYL1, SYP, EDNRB, KIAA0040, GSDMB, COL11A1, VWA5A, HSPA1L, CHKA, ATP6V1G2, COL1A1, PWWP3A, HSPBAP1, IFFO1, EXTL2, GNB5, DNAI4, ZKSCAN5, FRAT1, PINK1, CENPT, CHGA, NEFH,
TEX14, TCP11, CLCN7, IFT52, COMMD9, PLAAT3, RET, AKR7A3, CDK5R2, EGR3, CKB, WLS, HSD3B2, CHMP1B, MMP1, OLR1, NAA11, IFT140, DMWD, RPGR, ASCL3, THEMIS2, YPEL1, PPP6R2, VPS45,
SERPINE1, NDUFB5, CEP290, ZDHHC7, ZKSCAN4, SYNGR1, TTC28, HPCAL4, WFDC1, CD55, CLDN18, PIK3C3, ATP7B, TDRD1, SURF1, CYB5R5, MARF1, MAF, DNAH7, UNC13A, KATNB1, FMNL3, XAB2, TNFSF9, FUCA1,
ARL8B, WDR45B, WDR7, DOCK1, CHIC2, PPARD, EPHX1, RAD17, CSF1R, VPS39, EIF2D, MAPK8IP1, EIF3L, GSTM4, MFF, CNTNAP1, PAOX, SLC1A1, ANKZF1, MAGEH1, CYP17A1, MAPRE3, ATP6V1E1, MTCH1, TOR1B,
CAND2, COLGALT2, ABCF1, SFTPA2, ZBTB40, RNF123, MFN1, RASA4B, ABCC10, TXNRD1, CCL2, RNF11, MGST3, ATF3, CAMK2G, SEMA3A, TNRC6B, MEGF6, ATP2B1, KIF1B, CRNKL1, GDI1, KCND1, PIGG, WDR25,
IRF2BP1, S100PBP, ADARB2, HDAC3, VPS13B, APBB1, SNTA1, C2CD3, DAAM2, CEP104, RSRP1, OSMR, CASKIN2, NBPF3, TPPP3, ATP2B4, NEK11, TRAFD1, APLP1, MKNK1, APH1B, SMIM29, YIPF3, CCPG1, TBC1D16,
ST8SIA4, KIFAP3, ARSA, IFIT1, TMEM184B, KIF2C, ZFP36, AKR1A1, DYNLT3, ACD, PKD1, ULK1, WDR48, HERC2, BPGM, KDELR3, CYB5A, MRNIP, ATP4A, SAP25, DNAI7, ACTR5, ACOT13, CHCHD7, PALM,
KIAA0930, PTGDS, PRKCZ, AP5Z1, SCGN, SENP2, BCORL1, RAB3B, NR3C2, ARHGAP29, NGFR, ARMCX2, SSR3, PHF1, POLR2J3, ATP5IF1, RABGEF1, ACSBG2, ARL3, ATP6V0E2, LMO1, HMBOX1, MAPT, PCYOX1, MBOAT7,
AP1G1, RUSF1, CST8, UBE4B, PTPRT, CETN2, GSTA3, CNPY4, CETN1, HIP1R, PAGE1, LHPP, CTNNBIP1, MBTPS1, WDR44, HIVEP1, DIABLO, ZNRD2, VSIG2, SEMA6A, RALGPS1, CCDC30, TMEM59L, CYP21A2, PCMT1,
ADIPOR1, KITLG, SYNDIG1, DDTL, PEX7, PTPRS, NIPSNAP1, FAM53C, PSEN2, PPP1R11, QARS1, EP300, ERI3, ACTL7B, MAP9, BET1L, MICU1, ATP6V0A1, BEST1, SEPTIN4, OTUB2, PJA2, COL9A1, EPPK1, REEP1,
RCOR1, RNASE7, ADGRB1, TRIB2, RBM4B, ZNF224, PPP1R15A, PIGK, ALDH2, METRN, CDK19, PPP1R16B, STUM, CLIP2, ZNF510, CACNA2D2, CCNL2, TRIT1, C4A, MTMR14, SPAG9, PLPPR2, PFKFB2, SYN3, UAP1L1,
UBXN1, RXRB, FBXO42, ALPG, TAX1BP1, ACTMAP, BTN2A2, HSFX2, MTOR, GPR176, GABARAPL1, MAPRE2, PHF7, LIG4, ZSCAN26, NDNF, MUC13, CNNM2, UBR4, RBMY1J, KIF21B, SLC37A4, CUTA, ZBBX, VAMP7,
SYN1, RNF34, GNA12, TUSC2, RNLS, C4BPB, PRR5L, DYRK1B, POFUT2, PSPN, ZNF394, LDHD, VPS35, OSBP, TBX21, SYT12, PPOX, VASH1, AMHR2, MAPK8IP3, CHAC1, AQP2, DGAT1, CRAT, SEC61A2,
KIF3C, TAOK2, KCNJ10, TMCO1, TRAPPC9, DNAI1, GULP1, DNAJC4, MAPK8IP2, PCOLCE, VPS16, DGKD, MACO1, TAF11, SYT13, POMT1, RIOK3, CCN5, GNL1, CEP250, NAA40, SOX4, SYF2, EPB41L1, ATPAF2,
FOSL2, BCAS4, PEX11B, ATG2B, FGD6, RNFT1, KCNA5, BPHL, CUX1, UBE3C, CRY2, KIDINS220, LOXL2, EFNA3, TRIM36, TOM1L2, TLR7, HPCAL1, IDH1, KCNS3, PIGQ, MCCC1, CYBC1, SLC31A1, GTF3C1,
DOK7, SNAP25, PLXNB3, PDZD7, CDYL, HIPK1, DKKL1, AKTIP, PLA2G2D, CRX, MMD, LILRB5, AKAP4, SVEP1, WIPF2, METTL22, PLCG2, CX3CR1, SLC39A7, WDR5B, ALDH4A1, SMAD7, SPON1, MBD1, CEMIP,
RAB7A, SH3BP4, TRIM3, RNFT2, ITFG1, GPATCH8, TOM1, TMEM230, FAM131A, PHKB, SPTBN5, CLDN9, ISYNA1, SFXN3, SEMA3G, DLX2, ITIH4, PSMD4, MAP3K12, STX12, PTOV1, KCTD20, OGFOD2, PPME1, SULT4A1

Decreased expression (1000):
CCNA2, SLC35F2, C1QBP, KRT14, KIF4A, CDC20, KIF20A, UBE2C, CCNB2, CDK1, ADI1, MYC, SPAG7, ASPM, PCBD1, PLK1, KIF14, HMMR, CCNB1, FABP5, TTK, KIF11, DCK, FOXM1, TUBB6,
CDC45, CDC25B, TOP2A, BIRC5, MAD2L1, STAP2, KEAP1, ELOVL6, PFN1, SUV39H1, S100A6, AURKA, VBP1, POLE2, ZWINT, HJURP, AURKB, CKS1B, DLGAP5, DEPDC1, CCT5, CHEK1, PSMB8, SPC25, CENPA,
NUSAP1, TRIP13, TM9SF3, HMGB2, SQOR, PRC1, FANCI, PIMREG, STMN1, PTTG1, CDCA8, TMEM109, PBK, RRM2, MSN, MSRA, TK1, DERA, MYBL2, TP53, NDC80, CEP55, NCAPH, SORBS3, MRPL15,
MKI67, CNDP2, MICALL1, CDK4, FXN, NSMAF, NFKBIA, SYPL1, HSPD1, PSMB6, PCNA, TCERG1, CDCA3, RACGAP1, DCTD, KIF18A, MAK16, IRAK1, ITGAE, MCM3, TMPO, ERCC6L, SMC4, FBXO5, LMNB1,
PCLAF, TPX2, NEIL3, NUP85, BORA, TLCD3A, FGFBP1, DNAJC9, YEATS4, CBR3, IMP4, SCRN1, CENPN, NMI, SHCBP1, GINS2, KIF15, CLN6, SREK1, PSRC1, DDIT4, PGM1, PHKA1, NEK2, SKA1,
HMGB1, ENOPH1, CASP3, LPGAT1, FASN, PUF60, NUCKS1, METTL1, DEK, STAG2, TROAP, GTSE1, KIF23, H2AZ1, EXOSC8, RPN1, TIMM9, ZCCHC10, ST20-MTHFS, DTYMK, POLA2, CD81, RAB25, HOXA10, ATF5,
ANXA1, EXO1, LYPLA1, ANP32B, DBF4, CTCF, KIF18B, TIPIN, ISOC1, RBMX, HMGN2, MCM5, SNRPA, PSMC6, NUDT15, CENPM, TRMT5, ARHGDIB, PHF11, PTPN9, TSPAN6, MELK, MRPL12, CTDNEP1, RAN,
VRK1, AIMP1, LOC102724594, BRCA1, PARPBP, MCM10, PCF11, MRPL58, BANF1, SESN1, NOP16, WDR43, UQCR10, GAR1, GINS1, MAPK13, PFAS, SNRPA1, MINDY1, TSPAN4, HNRNPA2B1, OIP5, SPRR1A, PSMB10, RFX7,
MLLT11, FEN1, MRPS7, BLCAP, FIRRM, PLP2, HMGB3, DPH2, PMF1-BGLAP, PSMG1, CDT1, HSPA8, CDKN3, SLC25A13, NDUFAF4, PLEKHJ1, BAZ1A, NCAPG, BARD1, CENPU, ARHGAP11A, LBR, KRT5, ESRP2, FERMT1,
HNRNPM, GSTO1, ACOT2, SPDL1, KRT6A, BASP1, CCDC59, DSG2, PSMD14, IVL, HAUS7, PLK4, NUP54, GINS3, MPDU1, IFRD2, HNRNPAB, CDC25C, CEBPD, SMAGP, CENPE, PUS1, CCNC, SPRR1B, MCM9,
CD320, MRPS16, MZT2B, MMADHC, MRPS2, SPAG5, DTL, DKC1, PPP1R14B, NCAPG2, TFDP1, CKAP2, DSG3, TACC3, ASF1B, CHEK2, GJB5, ACOD1, PSMA1, FOSL1, DHFR, MIS18A, PDSS1, ARHGEF5, RFC3,
YKT6, ASCC3, EMC6, IRX4, BUB1, MRPL9, MCRS1, PGAM4, SYNCRIP, MORC3, EPCAM, ATAD2, IL1A, SRSF2, MCM7, MRTO4, LSM5, SMPD4, SPINK5, PKP3, SENP6, CTAGE8, RXYLT1, SH2D4A, TMPRSS11E,
SNX5, ATRIP, MGST2, MZT2A, ANP32E, CCDC86, PPRC1, CDCA4, APOBEC3A_B, MANF, JADE2, FMR1, NDC1, THUMPD2, GEMIN4, NFKB1, MCM6, DAZAP1, TEAD4, UCK2, MTPAP, PSMA4, ELAC2, TIMCC, RHCG,
SPRY2, UCHL5, TIMM13, H2AX, DUT, PRDX4, AK6, XPO1, TDP1, ALDH3A1, TSEN2, POLR2D, ECT2, HSPE1, RCC1, MYBBP1A, SINHCAF, PAICS, PRRG4, AIMP2, PLOD3, HNRNPA3, GGH, IFI16, RFWD3,
PMM2, PLSCR1, SLC39A1, STAT6, MTHFD1, MRPL24, ARMCX5, SRSF3, TSKU, GTPBP6, GFUS, EIF6, RAD51AP1, NNT, IL1RN, ATIC, TMEM267, CKS2, PTPN3, SNRPE, POMK, MCTS1, RPL39L, ERH, ELP5,
ABCE1, SPRR3, AQP3, PTMA, CBX5, KRT13, NPM3, NSDHL, TMEM243, MBNL1, LOC128966597, FHL2, UPP1, MRPL23, CBFB, RYR1, CTSL, HMGN1, CAPN2, RCN1, TRIM22, CDC6, KIFC1, REEP5, INAVA,
NIP7, DNAJC5, DCAF17, TMSB15C, CALML5, NAT10, RIOX2, AHSA1, MRPL35, F8A2, DDX39A, LAD1, S100A2, WDHD1, YAF2, TMX1, THG1L, PHF2, NETO2, MACROH2A2, SMYD2, FAM216A, DNMT1, CCT2, BDH1,
LANCL2, LRRC41, LSM7, POLK, CCNF, TMPRSS11D, RBMS1, TCOF1, PUS7L, RANGRF, SLC5A6, TLK1, NCAPD2, TFAM, PUM3, PA2G4, PCNT, HNRNPH3, CRCT1, FADD, HOXA10-HOXA9, TP53I3, BCHE, SMNDC1, SELENOT,
PTBP1, GPR87, CLDN7, SERPINB13, AMMECR1, APOBEC3C, PTGES3, ST6GALNAC2, ZWILCH, TRIB3, SP3, INPP1, MRPL19, CDC42SE1, PRMT1, HDGFL3, TWF1, SIAH2, CTPS2, DCPS, SLC3A2, RBL1, DUSP11, INPP4B, EIF5,
CNOT9, ACOT9, MTHFD2L, ORC6, DNA2, SMARCB1, MANEA, TUBGCP4, SPPL2A, BATF, WEE1, RRP7A, TOR3A, GNL3, INTS7, NUP42, TCEAL4, LARP7, ANAPC1, RPS6KA4, MRPL4, HMGA2, GART, NSD2, MCMBP,
SPCS3, EPB41L4B, ST14, TRMT11, DDX56, CYCS, HRAS, RRM1, LY6D, KRT18, MRPL18, MAT2B, SEPHS1, WDR82, SUCLG2, SRP9, POGK, ISG20, EVPL, MDFI, TFCP2L1, MMP14, DDB2, EIF4A1, YWHAE,
MRPL39, INTS14, GPSM2, FUT3, C1GALT1C1, NME1, WDR74, NUP37, CDK6, CDC25A, DSC3, RPP38, NDUFB2, KCTD9, ERO1A, PES1, MPZL2, ZMYND11, CENPX, PSMD8, ALG5, NHP2, BCAP29, UBQLN2, URGCP,
IGFBP7, NOL8, OVOL2, ERAP2, COQ2, ITPA, SFXN1, CENPI, WDR12, PSMC1, CSTA, PPP2R2A, IL36G, ELOF1, ARMC6, UFC1, NPM1, RNF167, CAPZA1, COX7B, IGFBP6, NUBP2, GLOD4, QTRT1, RAB33B,
PTS, MRPL3, GMPPB, ABT1, ENOX2, YJU2, CHAF1B, MCM4, PPP3CC, ADORA2B, MIS12, USP13, NOL11, MRPS35, SMN2, LOC124905557, CNBP, RFC5, EOGT, SPARCL1, HIRIP3, PPP2R1A, CSK, HELLS, PTPN20,
UGGT1, RIOX1, USP7, SPRR2B, PROSER1, SNRPF, TNPO1, SOAT2, PRPS2, ADH5, VWF, PTPRZ1, URM1, APIP, CCT3, RGS20, ANXA8L1, RBX1, MGMT, AGPAT5, ANXA7, GABPB1, SF3B3, SNRPG, CCT4,
DONSON, S100A14, PDS5A, EFHD2, KANK1, CUL5, NIT2, PRPF19, RAB38, XPO7, MYDGF, PRCC, NEMP1, BAG3, SET, PSMC3, PCGF1, GEMIN2, SNRNP40, RAD51, ARPP19, PSMA3, COA3, BRIX1, ZBTB35,
YARS2, LAMP5, FNBP4, MRM1, FAT2, TRA2B, LRFN4, REXO2, AEN, HNRNPF, SLC35D2, IRF2, SRSF7, FOXE1, BNC1, MRPL46, GABPA, EIF4E, PRPF38B, GMFB, TIMM23, IL4R, TGDS, TGM1, HOXA7,
QTRT2, RAB27A, GPN1, CLUH, IPO7, BMAL2, REXO4, KRT15, CCL21, UMPS, CDC123, BRCC3, RGS2, ELMO3, SLN, CSTF2, MAIP1, LYRM2, ESRP1, BCAP31, RMI1, LSM3, TNNI2, HSPH1, CCL19,
PLEK2, SETD1B, MRPL11, PPIB, NT5E, SLC43A3, SERPINB2, TMA16, SLC25A15, ANP32A, RPP30, FJX1, KIF22, STATH, ZC3H4, MYH2, TMSB4X, LARP1, CENPF, SLC27A3, CLCA2, TRIM5, HDAC2, KLK5, LSM12,
COX6A2, COL4A1, IFI35, ZNF148, POLE3, TPBG, PRR15L, FPGS, ECHDC1, REV1, AVEN, ZNF207, SLURP1, ARTN, NMU, RIN1, ZBTB38, TACC2, HACD3, UBE2S, CBLL1, GDF15, UGP2, TUBGCP3, BCS1L,
TCEAL1, NSUN3, MOGAT1, PALB2, TYMS, SHMT2, TXNDC15, PUDP, FXYD3, LINS1, METTL16, KAT5, PRMT3, DSN1, DCTPP1, CRYBG1, STX17, CCT7, RRAS2, PAF1, NUDT1, PROCR, GABRP, DEAF1, COL17A1,
SNUPN, CAND1, SLC25A40, DDX28, ICE2, DUOX1, TRIP6, TTC27, ITGB3BP, MAP3K20, BLOC1S1, CCND1, GTPBP8, NIBAN1, CCT6A, CAAP1, PNO1, COX10, PRPF8, VANGL1, RAPGEFL1, TIMELESS, NPR2, SSB, HSD17B12,
KLF5, CRTAP, RAD23B, CNTRL, RAB35, AUNIP, SGK1, FBL, PSMB9, HLF, TRAF4, SNRPB, SLC25A5, THAP4, GOLT1B, ANXA3, TTLL12, KRT16, HMBS, STIL, PDCD10, MATR3, HYAL2, PTGES, GUF1,
TSR1, GTF3C3, SFRP1, PRKX, NOP14, UBE2G1, IFIT5, RBM14-RBM4, WTAP, ETS2, RRS1, ACYP2, UBE2D3, TMEM126B, MAPK1IP1L, GTF3A, FUS, IL18, MOB4, WRAP53, BUB3, YAP1, MARCHF7, XIAP, TMED1,
VAMP8, POU2AF1, XRCC5, CTSC, SLC16A1, NOD1, AK8, TTC19, CTDSP1, MCUR1, VRK2, MDM2, SRMS, COL4A6, TIMM8B, FASTKD1, LOXL1, ARHGDIA, RHBG, TMED9, TUBGCP5, SPTLC1, CMPK1, SMC5, MYL2,
PPP1R8, USP1, U2AF2, PFDN1, UXT, CSRP3, TMEM33, LY6E, HSPB1, IFNGR2, TMBIM1, CLDN1, DUS1L, PTBP3, ADCY8, BCLAF1, ALDH1A3, HLA-DRB4, RUVBL1, RBM10, VDAC1, RPIA, UBXN8, ZNF107, G3BP1,
SRSF4, SETMAR, CCND2, RBM47, TMEM11, HOXA1, PTER, MRPS34, ENTR1, LAMB3, CHTOP, TP53RK, DDX54, CLOCK, PTPN18, ILKAP, ESD, HMX1, PRMT5, MAPK6, MRPL42, SDHB, POLR1G, EIF4G1, APPL1,
KLK10, TRIM28, TUBA3E, NFKBIB, AP1M2, POLR2H, PPID, LSM2, CNIH4, ZKSCAN2, EXOSC9, MYH6, MYOT, ACTN1, RSL1D1, COL4A2, SDC1, RAD54B, HNRNPD, KLK11, SNRPD3, DENND1A, RAB27B, EWSR1, SUB1,
KRT6B, SP140L, CPSF6, UTP20, LSM6, APOLD1, FNTA, NME6, NT5C, WDR77, MCCC2, MRPS18B, ABITRAM, KRTAP5-2, MAGOHB, POLD1, GJB3, RTP4, RRN3, PAGR1, ALCAM, SASH1, HSPBP1, DSCC1, GADD45GIP1,
SH3D19, NCKAP1, TMEM87A, ZNF282, HMGA1, NLE1, DCLRE1A, NOP56, PRRG2, MAP2K4, ZNF750, ZFP64, METTL4, SMYD5, SLC39A4, SLC27A2, ABCB7, CRNN, PPP4R1, FASTKD2, DLK2, CBX3, HERC6, ENO3, E2F4
